BE-82-TS38_0.01uM
Homo sapiens, Harmonizome dataset NIBR DRUG-seq U2OS MoA Box Gene Expression Profiles

Dose=0.01uM, 4-Chlorodiazepam, Peripheral Benzodiazepine Receptor (PBR) Agonists targeting TSPO (Novartis, 1688)

Link: https://pubchem.ncbi.nlm.nih.gov/compound/1688
Set type: drug perturbation
Association: gene-drug perturbation associations by differential expression of gene following drug perturbation
Measurement: gene expression by RNA-seq

Increased expression (22):
- ROMO1 (reactive oxygen species modulator 1)
- SH2D4B (SH2 domain containing 4B)
- COX6B1 (cytochrome c oxidase subunit 6B1)
- RPS15 (ribosomal protein S15)
- NDUFA9 (NADH:ubiquinone oxidoreductase subunit A9)
- NDUFA3 (NADH:ubiquinone oxidoreductase subunit A3)
- S100A6 (S100 calcium binding protein A6)
- UQCR11 (ubiquinol-cytochrome c reductase, complex III subunit XI)
- RPL28 (ribosomal protein L28)
- BLVRB (biliverdin reductase B)
- FAU (FAU ubiquitin like and ribosomal protein S30 fusion)
- SSR4 (signal sequence receptor subunit 4)
- AXL (AXL receptor tyrosine kinase)
- SNRPD2 (small nuclear ribonucleoprotein D2 polypeptide)
- FTL (ferritin light chain)
- POLR2L (RNA polymerase II, I and III subunit L)
- RPL37A (ribosomal protein L37a)
- ELOB (elongin B)
- KRT17 (keratin 17)
- IMPDH2 (inosine monophosphate dehydrogenase 2)
- ERGIC3 (ERGIC and golgi 3)
- POLR2I (RNA polymerase II subunit I)

Decreased expression (33):
RPS4X NSA2 ATP5PF RTL8A PCLAF RPL14 LRRC37B HNRNPA2B1 PRDX3 HNRNPLL MAGEA4 NCBP2AS2 PRAME RXYLT1 ZBTB5 PPP2CA RPL3 EIF1 SNX5 GXYLT2 SDF2 DHRS2 TAF13 BEX2 RPL23
PURB TPT1 DAND5 MRPL46 DYNLT3 YBX1 CCDC97 RPL10A
